BE-61-CB85_1uM
Homo sapiens, Harmonizome dataset NIBR DRUG-seq U2OS MoA Box Gene Expression Profiles

Dose=1uM (Novartis)

Set type: drug perturbation
Association: gene-drug perturbation associations by differential expression of gene following drug perturbation
Measurement: gene expression by RNA-seq

Increased expression (17):
- RPS29 (ribosomal protein S29)
- RPS21 (ribosomal protein S21)
- RPL34 (ribosomal protein L34)
- RPL38 (ribosomal protein L38)
- RPS27 (ribosomal protein S27)
- RPLP2 (ribosomal protein lateral stalk subunit P2)
- RPL37A (ribosomal protein L37a)
- RPL37 (ribosomal protein L37)
- UBL5 (ubiquitin like 5)
- TMSB10 (thymosin beta 10)
- UQCR10 (ubiquinol-cytochrome c reductase, complex III subunit X)
- OBSCN (obscurin, cytoskeletal calmodulin and titin-interacting RhoGEF)
- C5orf46 (chromosome 5 open reading frame 46)
- RPL31 (ribosomal protein L31)
- RPS17 (ribosomal protein S17)
- ATP5F1E (ATP synthase F1 subunit epsilon)
- TMEM109 (transmembrane protein 109)

Decreased expression (1):
PPM1G
